LJP006 HA1E 24H-Y-39983-10
Homo sapiens, Enrichr library LINCS L1000 Chem Pert

Set type: genes differentially expressed after treatment with a drug or compound
Resource: https://clue.io/

Up-regulated or higher (50):
- ARHGEF12 (Rho guanine nucleotide exchange factor 12)
- PLK2 (polo like kinase 2)
- ANXA4 (annexin A4)
- SOX9 (SRY-box transcription factor 9)
- CHN2 (chimerin 2)
- TOM1L1 (target of myb1 like 1 membrane trafficking protein)
- IQGAP1 (IQ motif containing GTPase activating protein 1)
- CAPG (capping actin protein, gelsolin like)
- DDX17 (DEAD-box helicase 17)
- G6PD (glucose-6-phosphate dehydrogenase)
- P4HTM (prolyl 4-hydroxylase, transmembrane)
- FOSL1 (FOS like 1, AP-1 transcription factor subunit)
- CPVL (carboxypeptidase vitellogenic like)
- GSAP (gamma-secretase activating protein)
- FCHO1 (FCH and mu domain containing endocytic adaptor 1)
- NELL2 (neural EGFL like 2)
- PAN2 (poly(A) specific ribonuclease subunit PAN2)
- TRIB2 (tribbles pseudokinase 2)
- SQOR (sulfide quinone oxidoreductase)
- SELENOP (selenoprotein P)
- ACOT9 (acyl-CoA thioesterase 9)
- NUCB1 (nucleobindin 1)
- MYO5C (myosin VC)
- SPRY1 (sprouty RTK signaling antagonist 1)
- STEAP3 (STEAP3 metalloreductase)
- ARL4C (ARF like GTPase 4C)
- ABCC3 (ATP binding cassette subfamily C member 3)
- IGKC (immunoglobulin kappa constant)
- SERPINB6 (serpin family B member 6)
- RAB31 (RAB31, member RAS oncogene family)
- TYMP (thymidine phosphorylase)
- MPP1 (MAGUK p55 scaffold protein 1)
- SAT1 (spermidine/spermine N1-acetyltransferase 1)
- FAM117A (family with sequence similarity 117 member A)
- TM4SF1 (transmembrane 4 L six family member 1)
- TBC1D31 (TBC1 domain family member 31)
- CHI3L1 (chitinase 3 like 1)
- ACADVL (acyl-CoA dehydrogenase very long chain)
- EREG (epiregulin)
- PFKM (phosphofructokinase, muscle)
- AXIN1 (axin 1)
- ELOVL5 (ELOVL fatty acid elongase 5)
- CFB (complement factor B)
- PLD3 (phospholipase D family member 3)
- HEBP1 (heme binding protein 1)
- SATB1 (SATB homeobox 1)
- CD74 (CD74 molecule)
- TMEM158 (transmembrane protein 158)
- ALDH1A1 (aldehyde dehydrogenase 1 family member A1)
- SPATA20 (spermatogenesis associated 20)

Down-regulated or lower (107):
ACKR3, ADM, ALCAM, AMIGO2, APOD, AQP3, ATF5, BGN, BIRC3, BTG1, C7, CCL2, CCN2, CCNE2, CD200, CFLAR, CIAPIN1, CXCL12, CXCR4, CYP4B1, DDX10, DLK1, EDEM1, EDN1, EGF,
EGR1, EMP2, FABP4, FBLN5, FDFT1, FGFR2, FILIP1L, FMO1, FOLR1, GDF15, HMGCS1, HOXC6, ICAM1, IER3, IFI27, IGFBP3, IL7R, INHBA, INSIG1, ISG15, ISG20, ITM2A, LDLR, LMCD1, LPCAT1,
LTB, MAN1A1, MCAM, MFAP2, MFAP4, MSMO1, MTHFD2, MYH11, NDNF, NDRG1, NEBL, NEDD9, NEFL, NEFM, NFATC3, NGRN, NPM1, NPTX2, NR2F2, OLFML3, PAPSS2, PELI1, PIP, PLAGL1, PPARG,
PPP1R16B, PPP2R3C, PROM1, PSMD4, PTGDS, RAB29, SC5D, SCGB1D2, SCGB2A2, SERINC5, SERPINA5, SERPINE1, SGK1, SH3BP5, SPARC, SPINK1, SPOCK1, ST3GAL5, STAR, SUB1, SUCO, TACSTD2, TGFBR3, THBD, THBS1,
THBS2, TLE4, TMEM47, TNS1, TTC39A, TUFT1, ZNF292
